Organism: Homo sapiens
Source: Harmonizome dataset CM4AI KOLF21J CRISPRi Gene Perturbation Atlas
Set type: gene perturbation
Association: gene-gene perturbation associations by differential expression of gene A following perturbation of gene B
Measurement: gene expression by RNA-seq

Increased expression (214):
GZMM, GJA3, PTPN22, CES4A, POU2AF1, SPRR2F, EGFLAM, SLC7A9, BDKRB2, C7orf57, TNR, DDX43, VTCN1, NPIPB8, PPBP, NCF1, REELD1, CLEC5A, CCDC154, TRPV2, SYT5, CSMD3, CCR6, CATSPER3, SFTPB,
LYSMD2, KLHL35, UNC45B, IL12RB1, ACTL10, MAG, ACOT1, AGT, KLHL33, REN, CHRD, TRPV6, NTRK1, FOXL1, BTC, HGD, SPINK6, SLC35G5, CD1C, ASPDH, SERPINA11, GPR52, LILRB3, VTN, GDNF,
TUBB1, DNAJC5G, TAS2R8, INHBB, FAM90A26, MAGEA1, NHLRC1, PNMA6F, TEX13C, ETDB, SPEM2, CATSPERZ, CFAP97D1, MPIG6B, RNF227, CIROP, STPG3, H3C14, RHEX, THSD8, STRIT1, LINC02268, DEFB109B, H2BK1, C17orf113,
LOC124903233, C20orf204, JAML, AJM1, H3-5, UGT2A1, WDR93, GDF9, LRRC72, KCND3, FAM186A, BARHL1, CFAP45, LRRN4CL, OSTN, GATA4, COXFA4L2, SLC2A7, TNFSF8, ASB5, WNT16, DOK2, SPATA22, REP15, TFEC,
NIM1K, NUTM2B, ADGRF5, FITM1, POTEF, NIPAL4, FUT5, GH2, TRIM50, RSPH10B, RTN4RL1, IFNK, TGM1, PCDHGA4, PLGLB2, TECRL, NPFFR1, ARHGAP20, NXNL1, FNDC1, GAL3ST2, TNF, GRK1, HS3ST6, SMIM22,
CXCR6, ZNF679, PRSS54, DUOX2, C2orf66, PADI6, MMP12, NEUROD1, NAA11, GNRHR, SLC25A31, SPINK14, POU4F1, KCNA2, LRRIQ4, LAMB3, OR1D2, PDK4, MZB1, SAGE1, KHDC3L, RGPD3, UBA7, CLEC1A, QRFP,
CYP26B1, ABRA, ZFP92, IFI27, RBP4, PTGER4, KCNV1, LHX2, OR6J1, NT5C1A, PRH2, CLEC4G, ARL14EP, NACAD, SH3BP2, BCORL1, ZFP14, MICAL2, SLC4A8, MYO1C, TMEM161A, VAC14, TIPRL, HSPH1, CTPS1,
SLC35B2, SUGP2, RPL36AL, DPYD, RAI1, CRYGB, ANK1, BCAN, MTMR11, NADK2, PTGIS, CAPN11, PITPNM1, ZNF506, LDB3, EPHA1, ZBTB34, RTN4, CREBBP, TMEM236, OLFM2, TTC3, PARVA, TMSB10, ZNF22,
CAD, CBFA2T2, HAX1, RPP21, SCAF11, ANP32A, DPY19L4, RBMX2, PTPN11, CDC37, CHD2, RAB4A, CEP57L1, WNK2

Decreased expression (109):
DDTL, TAF6L, HROB, SCD5, HSD11B1, TLR3, ZNF487, RAB9B, VPREB3, NRGN, GJD2, MPPED1, ANXA1, VEGFC, DRC5, ALDH8A1, MYO16, COL6A3, ZC3H11A, TP73, CD6, COLEC10, GJA5, SLC22A14, IZUMO1,
TNFRSF6B, UCN, DES, ITGA11, CITED1, SPINK9, MAMLD1, VWA3A, ACTN2, CFAP119, SEL1L2, FAT2, INSYN1, LOC122455342, CCDC177, PABPC1L2A, RND1, FAM161B, AMIGO1, GPRASP3, GRK7, HTR1B, SPATA33, LRP12, FDX2,
CLEC11A, TRIP13, C1QTNF7, SPATA12, CXorf38, ARK2N, LTBR, ZNF624, ERI1, DHCR24, RNF144A, CDA, DLGAP2, TELO2, FAS, SRGAP2C, RNF25, TSLIG3B, RORA, BCO2, CNGA4, HYAL3, KCNJ2, CDK5, SRPRA,
CEP162, HECTD2, RNF128, TSHR, ZNF491, ZNF7, PBDC1, ALKAL1, SEPTIN3, HS6ST2, ROBO2, ZNF213, TMEM63B, ZNF808, PRUNE1, ALG10, ANXA5, TLL2, ARHGEF3, TNNT2, RITA1, GNG3, PJA2, ASF1B, PPP3CC,
PHB1, MACROH2A1, C11orf24, NPEPPS, CCNT1, HSBP1, PNMA6A, NIT1, VPS41

Gene list: TPD52L2
tumor protein D52-like 2. This gene encodes a member of the tumor protein D52-like family. These proteins are characterized by an N-terminal coiled-coil motif that is used to form homo- and heteromeric complexes with other tumor protein D52-like proteins. Expression of this gene may be a marker for breast cancer and acute lymphoblastic leukemia. Alternatively spliced transcript variants encoding multiple isoforms have been observed for this gene, and a pseudogene of this gene is located on the long arm of chromosome 12. [provided by RefSeq, Aug 2011] (NCBI Entrez Gene Database, 7165)
